Organism: Mus musculus
Source: Enrichr library Gene Perturbations from GEO
Set type: genes differentially expressed after knockdown, knockout, mutation or overexpression of the named gene
Resource: http://www.ncbi.nlm.nih.gov/geo/

Up-regulated or higher (242):
3830612M24, Acan, Akr1a1, Aldh1l2, Anp32b, App, Asns, Atp5mk, Atp6ap1, Bgn, Bsg, Bud31, Calr, Calu, Ccdc80, Ccn5, Ccna2, Cd24a, Cdk1, Cdsn, Cgref1, Chac1, Chsy1, Clec11a, Clptm1l,
Cnmd, Col11a1, Col11a2, Col1a1, Col1a2, Col2a1, Col3a1, Col5a1, Col5a2, Col6a1, Col6a2, Col6a3, Col8a2, Col9a1, Comp, Copa, Cope, Copz2, Creld2, Csgalnact2, Csrp2, Cth, Cthrc1, Cyp1b1, Dad1,
Dek, Dhrs3, Dnajb11, Dynlt1a, Echs1, Ecrg4, Eef1a1, Efemp2, Erdr1x, Erh, Fah, Fau, Fkbp10, Fkbp7, Fmod, Fn1, G0s2, Gabarap, Gars1, Gdf10, Cycs, Gm10268, Gm10335, Gm12508, Gm16374,
Gm4076, Gm6402, Gm6788, Gm8225, Gng10, Grem1, H19, H2ac23, Hax1, Hdlbp, Hpf1, Hsp90b1, Hspa5, Htra1, Dap, Ifi202b, Igf2, Igfbp4, Irs1, Islr, Itm2a, Kdelr2, Kpna2, Krtcap2, Lamtor1,
Lgr4, Lman1, LOC100044627, LOC100048552, LOC100503055, Lox, Loxl2, Lpl, Lrrc59, Lsp1, Lum, Maged1, Manf, Mars1, Mdh2, Mest, Mki67, Mmp13, Psap, Mthfd2, Naca, Nme1, Nt5dc2, Nupr1, Omd,
Ost4, Ostc, P3h1, P3h4, P4ha2, P4hb, Palmd, Pbk, Pck2, Pcna, Pdgfrl, Pdia3, Peg3, Phf10, Plaat3, Plin2, Plod2, Plod3, Pofut2, Poglut2, Postn, Ppib, Ppic, Ppp2r1a, Cap1,
Psmc4, Psmg1, Pth1r, Lars1, Pttg1, Ptx3, Pmp22, Pycr1, Rabac1, Rack1, Ranbp1, Rcn3, Rgs4, Rpa1, Rpl10, Rpl15, Rpl18a, Rpl22l1, Rpl23, Rpl23a, Rpl26, Rpl32, Rpl35, Rpl37a, Rpl4,
Rpl41, Rpl5, Rpl7a, Rpl9, Rplp1, Rplp2, Rpn1, Rps14, Rps15, Rps16-ps2, Rps17, Rps18-ps6, Rps2, Rps24, Rps26, Rps27rt, Rps6-ps4, Rrm1, Rrm2, Sar1a, Sar1b, Sars1, Scpep1, Sdc4, Sec13,
Sec61a1, Sec61g, Serpine1, Serpinf1, Serpinh1, Sf3b5, Sgk1, Shoc2, Slc12a2, Slc29a1, Slc35b1, Slc3a2, Slc44a2, Snai2, Sparc, Spcs3, Srpx2, Ssr3, Susd5, Tceal9, Tecr, Tgfbi, Thbs1, Thbs2, Timm23,
Timp1, Tipin, Tk1, Tma7, Tmed9, Tnmd, Tnnt3, Tpt1, Trib3, Tsc22d1, Tspan6, Tvp23b, Ubb-ps, Uba52, Uqcrb, Vkorc1, Yif1a

Down-regulated or lower (358):
1110004F10Rik, 1110038B12Rik, 1200015M12Rik, 1200016E24RIK, 2310022B05Rik, 3000002C10Rik, 3930401B19Rik, Abhd4, Abracl, Ackr3, Acot10, Acot7, Acot9, Actg1, Actn1, Actn4, Actr3, Adam9, ADSS, Aldh1a7, Aldoa, Anxa1, Anxa3, Anxa5, Anxa7,
Arf1, Arhgdib, Arl1, Arl6ip5, Arpc2, Arpc5, Asah1, Aspn, Atp5f1b, Atp5pb, Atp5pd, Atp6v0c, B2m, Basp1, Bax, Bcap31, Bnip3, Cald1, Calm1, Capn2, Capza2, Cav1, Cavin2, Ccn1, Ccn2,
Ccnd1, Ccnd2, Ccng1, Cct5, Cd44, Cd81, Cd9, Cdc20, Cdc42, Cdc42ep3, Cdkn1a, Cfl1, Cited2, Clic1, Clic4, Clta, Cnih1, Cnn2, Cnn3, Col10a1, Col9a3, Cops6, Cox6c, Crip2, Cryab,
Csrp1, Cst3, Cstb, Ctdsp2, Ctdspl, Ctnna1, Ctsd, Cyb5r3, Cytl1, Dab2, Dazap2, Dctn6, Ddx17, Degs1, Dhx15, Dnaja1, Dnajb9, Dstn, Dusp1, Dync1i2, Dynlt3, E430024C06RIK, Ecm1, Eef1b2, Eef1g,
Eef2, Efemp1, Efhd2, Eid1, Eif1a, Eif2s3x, Eif3f, Eif3i, Eif4a2, Eif5a, Elob, Emp1, Eno1b, Ephx1, Eps8, Ero1a, Eva1b, Fat1, Fhl1, Fkbp1a, Frmd6, Fscn1, Fst, Fth1, Gapdh,
Gas5, Gdi2, Ghitm, Gja1, Glod4, Glud1, Gm10269, Gm11847, Gm12191, Gm13363, GM19420, Gm19579, GM3601, Gm5526, Gm5643, Gm8096, Gm9790, Gnai2, Gpx1, Gpx4, Gsn, Gsto1, H2bc22, H2bc4, H3f3a,
H3f5, Hdgf, Higd2a, Hint1, Hmga1b, Hmga2, Hmgb1, Hmgcs1, Hmgn1, Hmgn3, Hnrnpa0, Hnrnph1, Hnrnph2, Hnrnpk, Hprt1, Hsp90aa1, Hsp90ab1, Hspb1, Id1, Idh1, Idi1, Ifitm2, Ifitm3, Imp3, Ilk,
Itm2b, Itpripl2, Kcnj11, Klf4, Klhl9, Krt18, Krt7, Lamtor5, Ldha, Lgals3, LHFP, Litaf, Lmo7, Loxl4, Lsm5, Ly6a, Map1lc3a, Mbnl2, Mgp, Morf4l2, Mrfap1, Mt2, Mtpn, Myadm, Myh10,
Myl12b, Myo1c, Nckap1, Ndfip1, Ndufa1, Ndufs2, Neat1, Nherf1, Npm1, Nptn, Nsfl1c, Oaz1, Ogn, Pabpc1, Paics, Park7, Pcbp1, Pdpn, Pebp1, Perp, Pfn1, Pgam1, Pgk1, Pgrmc1, Phgdh,
Phlda1, Phlda3, Phldb2, Pkm, Plac9, Plk2, Plpp1, Pls3, Pnp, Polr1d, Polr2k, Polr2l, Ppp1ca, Prelid1, Prss23, Psenen, Psma7, Psmc2, Psmd6, Psmd8, Ptges3, Ptgr1, Ptp4a2, Rab5a, Rab5if,
Rab7, Ramac, Rap1b, Rbbp7, Rbm7, Rbms1, Rhoa, Rhob, Rnase4, Rnaset2b, Rnd3, Rnf187, Rnh1, Romo1, Rpl10a, Rpl11, Rpl13a, Rpl17, Rpl22, Rpl27, Rpl27a, Rpl34, Rpl36al, Rpl37rt, Rpl39-ps1,
Rpl6, Rpl7, Rplp0, Rps10, Rps11, Rps12-ps24, Rps13, Rps21, Rps23, Rps27a, Rps27l, Rps8, Rps9, Rras2, Rtn4, S100a10, S100a11, S100a4, S100a6, Saa3, Sarnp, Sat1, Selenok, Selenow, Septin7,
Serf2, Serpine2, Sfr1, Spp1, Sh3bgrl, Shisa4, Skp1, Slc25a24, Slc39a13, Slpi, Smim15, Snhg8, Snorc, Snrpe, Snx17, Srsf3, Srsf5, Stt3b, Sumo1, Tacc2, Taf9-ps, Tax1bp3, Tbca, Tfb2m, Tgfbr2,
Timp2, Tjp1, Tkt, Tmbim1, Tmsb4x, Tns3, Tob1, Tomm20, Tpi1, Tpm1, Tpm4, Tsen34, Tspan4, Tspo, Tuba1a, Txn1, Ube2e1, Ube2e3, Upk1b, Uqcrc2, Vamp3, Vapa, Vcl, Vcp, Vgll3,
Vim, Wdr1, Wsb1, Ybx3, Ywhae, Ywhah, Ywhaq, Zfas1

Gene list: Slc39a13 Deficiency mouse GSE10556 sample 597
Study: GSE10556
